Organism: Homo sapiens
Source: Harmonizome dataset NIBR DRUG-seq U2OS MoA Box Gene Expression Profiles
Set type: drug perturbation
Association: gene-drug perturbation associations by differential expression of gene following drug perturbation
Measurement: gene expression by RNA-seq

Increased expression (2):
TIMM8B CYP1A1

Decreased expression (1):
P3H3

Set: BF-61-IO76_0.01uM
Dose=0.01uM, Axitirome, Thyroid Hormone Receptor beta Agonists targeting THRB (Novartis, 166559)
Link: https://pubchem.ncbi.nlm.nih.gov/compound/166559
